# Morin

Organism: Homo sapiens
Source: Enrichr library LINCS L1000 Chem Pert Consensus Sigs
Set type: genes differentially expressed after treatment with a drug or compound
Resource: https://maayanlab.cloud/sigcom-lincs/#/Download

Up-regulated or higher (243):
ABAT, ABLIM1, ACAT2, ACD, ACKR3, ACP6, ADGRG2, ADGRL4, ADIRF, ADK, AIMP2, AK4, ALB, ALDH4A1, AMBP, APOLD1, AREG, ARHGEF40, ATF3, ATP1A2, ATP7A, ATP8B1, AUTS2, BANP, BEX1,
BHLHE41, BID, BMP2, BOLA1, CA2, CACNA2D2, CAD, CALML3, CBR3, CCDC85B, CCND1, CCND2, CD300A, CD36, CD9, CDC7, CDH1, CDKN2C, CDO1, CEBPD, CFD, CHI3L1, CIDEA, CLGN, CLU,
CPE, CRABP1, CREB5, CSRP2, CSTA, CXADR, CXCL14, CYP4F3, DACH1, DCX, DGKZ, DHRS2, DKC1, DNAJA3, DNMT3A, DNMT3B, DSN1, DUSP3, EBP, EIF4EBP2, ENPP1, FABP4, FABP5, FAM162A, FAM216A,
FAR2, FBN2, FBXW12, FERMT1, FHL1, FJX1, FRS2, FST, FSTL1, FZD10, G0S2, G3BP1, GAL, GBE1, GINS1, GJA1, GNAS, GOLGA8A, GOLGA8H, GPM6B, GPX1, GPX3, GREM1, GSTM3, GTF3A,
GUCY1A1, GUK1, HAUS2, HELLS, HEY1, HILPDA, HK2, HMG20B, HOMER1, ID1, IFRD2, IL17RB, IL1RN, IMPDH2, INHBB, IRAK1, KAZN, KCNJ16, KRT14, KRT17, KRT5, KRT7, L1TD1, LAMP5, LCMT2,
LDOC1, LIN28A, LPAR2, LPL, LSM5, LSM7, LSP1, LYPLA1, LYZ, MAT2A, MCM4, MFSD12, MT1E, MT1F, MT1H, MT1HL1, MT1M, MT1X, MTHFD1, MUC5AC, MYBL1, NANOG, NEBL, NETO2, NFKBIA,
NPIPB3, NPTX2, NSD2, NTRK2, OLFM1, ORM1, PAK1IP1, PAN2, PBX3, PDGFA, PF4, PHLDA1, PIP, PJA1, PKIA, PLAAT1, PLEK, PLEKHM1, PLGRKT, PLIN1, PODXL, POU5F1B, PPBP, PPIF, PPP1R14B,
PRIM1, PRKCQ, PROM1, PRR7, PSMD2, PTN, R3HDM4, RABGAP1L, RAP1GAP2, RAP2A, RBBP8, RBM34, RBP4, RET, RFC5, RGS1, RNF128, ROBO1, RPA3, RPL26L1, RRAGD, RSAD2, S100A2, S100A8, SCG5,
SCGB2A2, SDC1, SDC2, SETD6, SLC6A8, SNX7, SOX9, SPHK1, SRM, STC2, STK10, TAP1, TARDBP, TFPI2, TGIF2, THAP11, THAP12, THBD, THBS4, THY1, TMEM45A, TMSB15A, TMT1A, TNFAIP6, TOMM34,
TUBB2B, TWIST1, TXNL4A, TYROBP, TYRP1, UCHL1, UCHL3, UPP1, UTP14A, VIM, ZBTB20, ZNF107, ZNF160, ZNF185, ZNF423, ZNF562, ZNF721, ZNF93

Down-regulated or lower (249):
ABCA8, ABCG2, ACE2, ACSL1, ACSM3, ACTB, ACVR1B, ADA, ADAMDEC1, ADH1B, AGPS, AIM2, AKR1B10, AKR1C1, AKR1C2, AKR1C3, ALDH1A1, ALDH1A2, ALDH1A3, AOC1, APOD, AQP3, ARID4B, ARL5A, ASRGL1,
BAG2, BASP1, C7, CALB1, CALHM2, CALML4, CAPN2, CAPNS1, CD14, CD55, CD99, CDK19, CEMIP, CFI, CFTR, CHL1, CHN2, CHORDC1, CIT, CITED2, CLCA1, CLIC4, COL4A2, COL4A5, CPM,
CPS1, CSRP1, CTSH, CYP1B1, DCN, DEFB1, DEPTOR, DMBT1, DMPK, DMXL2, DNAJB1, DNAJB2, DNASE2, DRAM1, DRC9, EEIG1, EFEMP1, EFHD1, ENAH, ENPP2, EPB41L3, EPHA3, EPHX1, ERBIN, ETNK1,
FABP6, FAM171A1, FAXDC2, FNBP1, FOLR1, FOXO4, FUCA1, FXYD2, FZD2, GAB2, GABARAPL1, GASK1B, GATA6, GCNT3, GLRX, GNAI1, GNS, GPNMB, GPRC5A, GRB14, GRIA2, GSN, GSTA1, HEPH, HERPUD1,
HMGCS1, HMOX1, HNMT, HOXB2, HOXB6, HOXB7, HOXC6, HOXD1, HPGD, HSPA1A, HSPA2, HSPA6, HSPA8, HSPH1, IFITM2, IGF2BP3, IGFBP2, IKZF1, IL18, IPO13, ITPRID2, JUP, KLK10, KLK11, KLK6,
LAMA4, LAPTM4B, LEF1, LGALS8, LGR4, LGR5, LMOD1, LPAR6, LRRC19, LUM, LY96, MAGEA3, MAGEA6, MAP7, MAPRE2, ME1, MEIS1, MEIS2, MGP, MICU1, MKNK1, MLXIP, MPP1, MSLN, MTUS1,
MUC4, MVP, MYH10, MYH14, MYOF, MYRF, NAV3, NCK1, NECTIN3, NEK7, NFE2L1, NIPSNAP1, NNT, NR3C1, NUPR1, OLFM4, OLFML1, OLR1, OSMR, OSR2, P3H2, P4HA2, PACSIN3, PARVA, PDGFD,
PFKM, PIEZO2, PIGR, PIR, PLCL1, PLS1, PMP22, POU2AF1, PRAME, PRKCD, PRRG1, PSAP, RAB3GAP1, RAD51C, RARRES1, RGL1, RGS2, RNASE1, RSRC2, RTN2, SAR1B, SCGB1A1, SECISBP2L, SELENBP1, SELENOP,
SERINC1, SERPINE2, SFRP4, SFTPB, SFTPC, SGK1, SHTN1, SI, SLC16A4, SLC1A3, SLC25A4, SLC26A2, SLC35F2, SLC3A1, SLC46A3, SLC7A11, SMPDL3A, SNCAIP, SNTB1, SP3, SPON1, SPR, STAM, STAP1, STAT3,
STAT6, SULT1A1, SULT1C2, TACC1, TFPI, TLK2, TLR4, TM4SF20, TMPRSS2, TNFSF10, TOP2A, TPD52L1, TPM2, TRIM2, TRIM22, TSPAN8, TXNL4B, UGT2B17, UGT8, WFDC2, WT1, YME1L1, YWHAH, ZMAT3
